Organism: Homo sapiens
Source: Enrichr library LINCS L1000 Chem Pert
Set type: genes differentially expressed after treatment with a drug or compound
Resource: https://clue.io/

Up-regulated or higher (38):
ITM2A EZR HHEX TWIST1 ASAP2 GHR ZNF423 SPRY2 KLHL21 LMO4 CA2 RBP4 NR4A2 SMAD3 ZNF331 NCAM1 NLRP2 CYCS ODC1 PSIP1 CDKN1C RCAN1 EGR3 LAPTM4B XPO7
MAPK6 MYCN GREM1 ACAA1 PROM1 VDAC1 ZIC1 PTP4A1 NRIP1 ATP2B1 CSGALNACT1 ASS1 FGF2

Down-regulated or lower (39):
- A2M (alpha-2-macroglobulin)
- ADAM9 (ADAM metallopeptidase domain 9)
- ALCAM (activated leukocyte cell adhesion molecule)
- ALDH3A2 (aldehyde dehydrogenase 3 family member A2)
- AQP9 (aquaporin 9)
- AZGP1 (alpha-2-glycoprotein 1, zinc-binding)
- CEACAM6 (CEA cell adhesion molecule 6)
- CFI (complement factor I)
- CISH (cytokine inducible SH2 containing protein)
- COL3A1 (collagen type III alpha 1 chain)
- CSTA (cystatin A)
- DIPK1A (divergent protein kinase domain 1A)
- GLUL (glutamate-ammonia ligase)
- GPX1 (glutathione peroxidase 1)
- GTPBP8 (GTP binding protein 8)
- IFI16 (interferon gamma inducible protein 16)
- IFI44 (interferon induced protein 44)
- IGFBP2 (insulin like growth factor binding protein 2)
- KHDC4 (KH domain containing 4, pre-mRNA splicing factor)
- LGALS3BP (galectin 3 binding protein)
- LONP2 (lon peptidase 2, peroxisomal)
- LY96 (lymphocyte antigen 96)
- MYLK (myosin light chain kinase)
- NDRG1 (N-myc downstream regulated 1)
- NRN1 (neuritin 1)
- OPN3 (opsin 3)
- PALLD (palladin, cytoskeletal associated protein)
- PIGB (phosphatidylinositol glycan anchor biosynthesis class B)
- S100A14 (S100 calcium binding protein A14)
- S100A4 (S100 calcium binding protein A4)
- SERPINB2 (serpin family B member 2)
- SNAI2 (snail family transcriptional repressor 2)
- SORBS2 (sorbin and SH3 domain containing 2)
- SPINK1 (serine peptidase inhibitor Kazal type 1)
- SYBU (syntabulin)
- TFF3 (trefoil factor 3)
- TMEM176A (transmembrane protein 176A)
- TMEM176B (transmembrane protein 176B)
- WNT5A (Wnt family member 5A)

Gene list: LJP009 PC3 24H-XMD-892-0.37
